Role Fto Ovarian Cancer GSE130350 1
Homo sapiens, Enrichr library RNAseq Automatic GEO Signatures Human

Study: GSE130350
Set type: genes differentially expressed between conditions of a GEO RNA-seq study

Up-regulated or higher (250):
ARHGEF28, SRPX, CALB2, ALPP, NOG, SLC12A2, ACTG1, NRP2, FAM167A, EGFR, COL13A1, H2AX, ANXA3, RPS25, MYO18A, MMP3, CYP1B1, PTX3, FNDC3B, PSG4, ITGBL1, ITGB4, NEK6, TIMP2, KIAA1217,
LRRC8A, ARHGAP21, TLN1, RCAN1, KCNN4, GPRC5A, ARHGAP40, FRMD4B, IQGAP1, NFIX, ALDH1A3, GAS6, STING1, SEMA3A, ARHGAP5, CELSR1, RNF26, FN1, EHD2, BCL2L1, RIGI, PVR, PROSER2, CACNG6, IFI44L,
SORL1, OGFRL1, PODXL, COL12A1, ITGA6, S100A16, CMTM7, SERINC5, MACF1, TMEM158, BCL9L, CNTNAP3B, CD44, PRNP, DCDC2, LPIN2, CCN3, CDC42EP1, PCYT2, DSP, HEG1, B3GNT5, PTGES, EI24, A2M,
TIMM8B, OSMR, UPK3B, SPINT2, NRP1, CAVIN2, KRT19, NF2, MALL, SERPINE2, ERMP1, TOB1, MGLL, EPAS1, BTBD3, CD109, CLDN11, NR2F1, HHLA1, UPP1, GSN, MYOF, CTSD, NR2F2, NEURL1,
ADAMTS15, AHNAK, SLCO1B3, CALB1, OSBPL3, PLAC8, SMOX, PPP2R1B, EMP3, SLC25A24, MBP, KRT7, AHNAK2, KRT18, P3H2, ANXA1, BMP4, EMP1, ANKRD33B, LSR, STC2, GABRP, ST3GAL5, ITPK1, SRPX2,
CAPNS1, C6orf141, B4GALT1, CRIM1, MYRF, NEBL, ARHGAP31, SLC16A9, ABHD12, ABCA1, CNTNAP3, GAL, MICAL2, INSIG1, ETS1, PHF19, NPC2, CPA4, KRT80, NT5E, LRRK1, TACSTD2, TINAGL1, CFH, JAM3,
PLAT, SPATS2L, CSF1, POGLUT3, MAGEB17, SH3TC2, MALT1, PDLIM1, FILIP1L, ARHGAP29, ZBTB18, ZBTB38, IL7R, MICALL1, CAPN2, ITGB8, ARHGEF12, SH3KBP1, DAAM1, ATP8B1, TIMP3, SEMA3C, MCAM, ITGB5, ALDH3B1,
CLDN1, MAP3K1, CARD10, ACTN4, CAV2, PLEC, GALNT7, FLNB, SIK2, NCEH1, MLPH, ARHGAP18, TBC1D2, SLC7A11, CAVIN1, AJUBA, TMCC3, HCAR1, SAV1, RBPMS, S100A10, CCRL2, TNFRSF21, EPHA2, F3,
PLAU, PLCXD3, HOXA3, ADORA2A, TM4SF1, PDLIM5, AKR1C3, KRT8, SCG2, LTBP1, IGFBP6, IFI35, UNC13D, CSPG4, THBS1, ENDOD1, DOCK4, TGFB2, LIFR, SLCO4A1, SLC7A5, TXNRD1, MET, FAM120A, CHST15,
VIM, NIBAN2, FAM107B, LAMA4, PEG10, PHLDA2, GNG11, FOXC1, TPM4, CCDC9B, THSD7A, ALCAM, HIC1, AGFG2, CAV1, ITGA3, ARHGAP23, PHLDB2, LIMA1, AXL, ABHD12B, TFPI, C19orf33, JADE2, APLP2

Down-regulated or lower (250):
ABAT, AC241585.1, ADAM11, ADAMTSL2, ADAMTSL4, ADAP2, ADCY5, ADGRB2, ADGRF5, ADM, AFAP1L2, ALDH2, ALPL, ANKH, ANKZF1, ANO9, ANXA9, APBB1, APOBEC3G, ARC, ARHGEF25, ARHGEF4, ARNT2, ARVCF, ASB2,
ASRGL1, ATP2A3, BAIAP3, BCHE, BDKRB2, BIRC7, BRSK1, BST2, C1orf115, C1QL4, C1R, C1S, CACNA2D2, CADPS2, CAMSAP3, CARD9, CASKIN1, CCDC74A, CCDC74B, CCND1, CD70, CDC42EP5, CDH15, CDK18, CEL,
CES3, CFB, CHRD, CHST11, COL11A2, COL18A1, COL1A1, COPG2, CORO1A, CP, CRABP2, CREG1, CYFIP2, CYGB, CYP26A1, CYTH1, CYTH4, DDO, DES, DIPK1B, DOC2A, DOC2B, DPYSL3, DUSP6, ECM1,
ELAPOR2, EML4, ENO2, ENO3, EPB41L4A, EPHB2, ETNPPL, ETV4, EYA2, F2RL2, FAM111B, FBLN5, FBLN7, FDXR, FER1L4, FGD1, FOLR1, FSTL5, FXYD6, GABBR2, GABRD, GDF11, GIGYF1, GOLGA2P7, GSDMB,
HAPLN1, HLA-B, HLA-DPA1, HLA-F, HLX, HPCAL4, HPS3, HSPA12A, HTRA1, ICAM1, ICOSLG, IGFBP2, IGFBP5, IL32, INAVA, INPP5J, ITGA7, JCAD, KCNC1, KCNG1, KCNH2, KCNQ2, KCNS3, KHK, KIAA0040,
KIF5A, KIRREL2, KNDC1, KREMEN2, LAPTM5, LGALS12, LRP3, LRP5, LRRC15, LYPD6B, MACROH2A2, MAMDC2, MAP2, MDK, MEIS1, MEOX1, MEX3A, MMP11, MOXD1, MRC2, MTSS1, NCALD, NDRG1, NELL2, NES,
NEURL1B, NFATC4, NMNAT2, NOTCH3, NPTXR, NREP, NSUN5P1, NTAQ1, NUP210, NXPH4, OGDHL, OR2I1, P4HA2, PACSIN1, PACSIN3, PCOLCE, PDE11A, PDE1C, PDE9A, PDGFA, PECAM1, PI4KAP1, PIDD1, PKP1, PLA2G4A,
PLCB4, PPFIA4, PPP4R4, PROCR, PRRT2, PRRX2, PSMB9, RAPGEFL1, RASA4, RCOR2, REEP2, RET, RHBDL3, RHPN1, RNF144A, RP11-371A22.1, S100A1, SAA1, SAA2, SAMD4A, SAMD5, SBK1, SELENBP1, SELENOM, SEMA3E,
SEMA3G, SEMA6C, SEPTIN3, SEPTIN6, SERPINA1, SERPINF1, SERPING1, SH3BP1, SIPA1, SLC1A3, SLC22A17, SLC29A1, SLC29A4, SLC30A3, SLC45A1, SLC9A3, SLFN13, SMARCD3, SMPDL3B, SOST, SPATC1L, SPEG, SRCIN1, SSBP3, SSC4D,
STC1, STRA6, SULT1A1, SULT1A2, TAMALIN, TCIRG1, THEMIS2, TMC6, TMEM273, TMEM9, TMEM98, TNIP1, TOX2, TRIB2, TRPV4, TSPAN33, TUB, TUBB4A, UBD, UNC119, UNC5B, USH1C, VCAM1, ZDHHC11B, ZNF467
